Gene list: GSE147876,GSE147877 2 V 10 ENZALUTAMIDE HUMAN (part 2 of 2)
Species: Homo sapiens
Database: Enrichr library RummaGEO DrugPerturbations 2025
Study: GSE147876, GSE147877
Set type: genes differentially expressed after treatment with a drug or compound
Resource: https://rummageo.com/

Up-regulated or higher, continued:
TP53INP2, TP73, TPBG, TRAF3IP2, TRAK1, TRAM1, TRAPPC12, TRIB2, TRIM49B, TRIM62, TRMT2B, TRMT9B, TRNP1, TRPC1, TRUB1, TSC22D3, TSEN15, TSHZ1, TSKU, TSPAN33, TSPAN6, TSPAN7, TSR2, TTC13, TTC9,
TTF2, TTPA, TTR, TTYH2, TUB, TUBA1A, TUBB4A, TUBE1, TUT7, TXLNA, TXLNB, TXNDC12, UBA1, UBAP1L, UBE2A, UBE2D4, UBE2E3, UBE2J1, UBE2L6, UBE2Q2, UBIAD1, UBL4A, UBR4, UBXN11, UCK2,
UEVLD, UFC1, UFL1, UGDH, UGP2, UGT2B11, UGT2B15, UGT2B28, UGT2B7, ULBP2, ULK2, UNC5B, UNC80, URGCP, UROD, USP11, USP24, USP27X, USP33, USP39, USP45, USP48, USP9X, UTP14A, UXT,
VAMP7, VAMP8, VANGL2, VASH1, VAT1, VAV3, VAX1, VCF2, VIRMA, VIT, VPS11, VPS13D, VPS26B, VRK2, VWA1, VWA5A, WDCP, WDFY3, WDHD1, WDR13, WDR17, WDR3, WDR31, WDR35, WDR41,
WDR44, WDR45, WDR76, WDTC1, WHRN, WIPI1, WLS, WNK2, WNT5A, WSCD1, WWC2, XAGE1A, XDH, XIAP, XPR1, YARS1, YBX2, YIPF1, YKT6, YOD1, YWHAQ, ZBTB18, ZBTB24, ZBTB25, ZBTB33,
ZBTB47, ZBTB48, ZC2HC1A, ZC3H11A, ZC3H12B, ZC4H2, ZDBF2, ZDHHC15, ZDHHC18, ZDHHC2, ZDHHC6, ZDHHC9, ZFHX2, ZFP36L2, ZFP92, ZFTA, ZFX, ZFYVE9, ZKSCAN2, ZMAT1, ZMYM4, ZMYM6, ZNF107, ZNF117, ZNF143,
ZNF165, ZNF185, ZNF195, ZNF202, ZNF212, ZNF214, ZNF232, ZNF260, ZNF275, ZNF280B, ZNF281, ZNF343, ZNF449, ZNF469, ZNF496, ZNF503, ZNF514, ZNF592, ZNF593, ZNF629, ZNF638, ZNF665, ZNF672, ZNF703, ZNF704,
ZNF727, ZNF81, ZNFX1, ZNG1A, ZNHIT6, ZSCAN1, ZSCAN18, ZSCAN20, ZSWIM5, ZYG11B

Down-regulated or lower (1395):
MCMDC2, SUFU, AKTIP, GLI3, CEP83, TRIM66, KCNN2, PMEPA1, FRMD4B, CAPRIN2, PNPLA7, PTGFR, TRIM27, RBM4, MRPL44, LNX2, ACTL10, USP32, EPM2AIP1, ZNF43, TXNRD2, MED16, ZNF66, GGCT, RFX1,
FKBP4, DHCR24, SMAD6, FLCN, PTCD2, CERS6, PRMT1, PSMD7, MCF2L, GRB10, ZNF134, OVOL1, ANK3, ESRP2, LSM6, RBL2, MAPKAPK5, ARHGEF26, MALL, HACD2, RNF225, KCTD10, PDCD4, ZNF322, JMJD1C,
AADAT, ACLY, A2ML1, ACP3, EPN3, ARHGEF7, CBR4, USP7, OSBPL8, ZNF552, ATP11A, HDAC10, RBFOX2, KDM4B, BNIP2, POLR1D, VCY1B, MMACHC, AP2A1, ZNF518A, PHKB, SDHA, RAD23B, SH2D4A, IPO8,
BICRAL, ARFGAP3, MTERF4, SLC33A2, MGRN1, CDK6, PTPRF, MINDY1, NUP88, PIGL, SCARB1, PAPSS1, PIEZO1, SYT4, TSLIG3C, SECISBP2, ECSIT, RPH3AL, DSEL, SUDS3, FAM50B, EIF4B, MCCC1, STK24, ZNF418,
ZNF780B, SFXN3, TIMM13, RPS2, ATP11B, PPP6R2, CTBP1, SLC25A43, SPRYD4, STUB1, DPP7, OGA, DGKQ, UTRN, TRUB2, KCTD15, SNUPN, NECAP1, SMCO3, BROX, PPP1R14C, GPR158, RSPRY1, TUBGCP6, GNPTAB,
TRIM49D2, ZKSCAN1, ESYT1, FBRS, H3-3B, EEF2K, ZNF608, ZPLD1, MRPS18B, PDE10A, COQ9, CMTM4, ADRA2A, ZNF512, CERK, CLN8, ZNF260, SEMA3C, BRDT, TBC1D30, CDK19, TRIM38, MMP12, PCYT1A, SYNE4,
PLK1, TMEFF2, ATP8B1, ADAM2, FZR1, NAA25, TFPI, LCP2, RNF41, REX1BD, PEX26, VPS13A, SLAIN1, CILK1, RFX7, P2RX2, SGSM3, GNAQ, RASEF, REPS2, ARLN, PITPNM1, ZFYVE21, PGM2, POF1B,
ANAPC7, GSK3B, UBN1, UBAC2, PI4KA, PLCH2, LRATD2, PDPK1, LARS2, WDR18, STK17A, GUCY1A1, ENTR1, NRIP1, VPS35, EPHA3, GRAMD4, ATOSA, PDP2, SERPINB6, SLC25A29, FOXN3, GPC6, DSPP, QSOX1,
ZNF229, DDO, CARHSP1, SOX8, MED29, AXIN2, GATB, VWA8, RNF10, CCNH, ELOF1, CNGB3, EIF3K, LRSAM1, TBCD, SMIM3, TCEA3, BRPF3, IFI35, MAPK8IP2, TOMM6, MAFB, LAMA4, ELF5, USP54,
CADM1, ITM2C, TOM1L2, SOAT2, PYM1, PRDM4, SPTLC3, USP5, TIMM50, PLCXD1, TRAFD1, CERS4, PHLDA3, MLXIP, PGAP6, CNOT2, LDHB, NRP1, OSBPL2, TENT4B, CHD9, TMT1A, TAF9, TTC3, RPS19BP1,
BAHCC1, ZNF844, RPS6KC1, GHR, GALNT15, UBA2, EEIG1, FRAS1, RDH11, ADAM9, TMEM131L, TCF25, ALPK1, TMEM45B, SLC25A25, TSC2, C1orf21, KLHL24, MNX1, KATNB1, SOX4, SLC10A7, ADGRG1, ZFP28, LTBP4,
CCDC9B, PIGQ, SNTB2, ACADS, RXRB, DDC, ASIC1, STAP2, L2HGDH, BMPR1B, ATG13, ANAPC5, ZNF268, SNX1, PHLDA2, STAT2, PDXK, ISG15, PARVA, TFPT, FGFR3, SACK1F, LUZP1, ARFGEF1, NEK1,
EPB41L4B, CENPE, FAM174B, IYD, SLC6A4, SLC35E1, NAALADL2, STEAP2, COX6B1, POLDIP3, MBNL2, ZIK1, CSNK1G2, BCR, TTLL3, SGMS1, RTL6, TMEM120B, PTPRS, WDR12, CELSR1, ZNF207, AFF3, STK11, OSBP,
STARD13, ASPHD1, JPT2, ADAT1, FAM111A, AMACR, TBC1D9, PISD, FGFRL1, ADAT3, TYRO3, GGT1, NPIPB5, CACTIN, ZNF605, ILF3, RPS26, UBR2, AP1G1, TDP2, NUP62, TOP6BL, NEDD4L, TMEM109, BCL6,
ZNF544, ZNF768, ZNF737, CFAP97, EXOC7, GJD3, CD2AP, SLC39A8, ZNF688, BAG2, TMEM134, SLC22A3, TMEM164, FAM162A, TELO2, TDG, COL6A1, HOXB13, BDH2, COQ7, NACC2, PPFIA2, RANBP1, RANBP3L, ISG20,
NAP1L1, DCTN5, WDR59, BBS10, DEGS1, ELOVL5, YY1, DGCR2, RRP1B, KEAP1, ZNF354C, EIF2B5, CCDC6, PPP3CA, SLC61A1, EID1, SLC7A5, CC2D2A, CYB5D1, USP13, MBNL1, GRHL2, AHNAK, PIK3CB, FXR2,
PTGR1, COL4A5, SRMS, DSC3, BMF, ZNF75A, DIP2A, NUAK1, DPY19L3, LOC112694756, LPAR3, SPRYD7, PPP1R10, SH3GL1, TRPM4, MB, DNAJC4, ACSL1, NPNT, STX19, TXNDC16, GLIS2, MYO15B, MTG1, EMC10,
PACSIN2, TTC12, RPL6, EFS, H2AC6, DYNC1LI2, CLCN7, SCNN1A, IGSF9, EIF2B1, SORD, ZFP36L1, SLC30A4, SYTL2, DOHH, ZNF583, SESN1, SDC4, N4BP2L2, MPHOSPH9, JMY, DDX60L, RBM19, PROM2, DNAJA3,
SPON2, UBE3B, COG3, CLDN12, FECH, ALS2CL, KLHDC3, CCNI, MSI2, DSG2, DHRS2, NAV3, GOLGA3, ESYT3, SCARB2, SETD6, ACSM3, VIPR1, DDIT3, ARGLU1, ABCF1, EGF, SETD7, LARGE2, ZNF585B,
PEG3, ZNF793, HTR2C, FEV, LRRC14, ABI1, RYR2, SRSF9, FBL, HMGB2, EPHX2, SLC16A14, CDH26, CCNF, PLBD2, RAB3D, UBE2L3, MPV17L, GLO1, PRC1, SYBU, PRR11, UGT8, EP300, RNF126,
ZNF664, MAPK13, JMJD8, METAP1, EPPK1, ESCO1, BLOC1S6, PRDM15, SLC27A5, ANKRD63, EFNA5, TRAF4, LONRF1, DGLUCY, ARMC6, NUDT8, HOXC6, SYNJ1, MLLT1, MVD, PRPF19, RPS4Y1, CAPNS1, TTR, DNPH1,
GRTP1, DEPDC1, MAP3K13, ARVCF, TSPAN15, ERAP1, PITPNB, KLKB1, SLC16A7, GNPDA1, EPHA6, VDR, BCL2L13, ZNF91, SLC9A2, APOBEC3F, WBP4, GTSE1, H2AX, ZNF146, PLEKHA5, CDK2AP1, DDX17, ATP6V0D1, ARFGAP2,
CHMP4B, DNAJA2, DOT1L, PTPN11, CDK2, CFAP69, HNRNPA1, MIDN, FOLH1, IMPA1, H2BC11, FAM120A, NUTF2, TMEM141, BMP6, LRRC75B, PRR5, MFSD12, MANBA, TTC38, DNAH8, RBM12, POTEE, SARS2, WDR33,
ERBB3, MCM3AP, SMARCC1, STK39, PARL, KLHL42, NCOA3, AGFG2, RUSF1, VEZT, TMEM179B, MCTP2, ALCAM, ZFYVE16, KLHL2, PTK7, VPS35L, DDX39B, FBXL17, RANBP10, SOWAHB, NFYB, MRPL49, SELENBP1, TMEM186,
ZFAND3, JUP, PPIL2, GATD1, CTSO, NOTCH3, MMP1, CSTB, SNRPA1, MON2, CDC34, PGAM5, ZC3H12A, JPT1, LEMD3, PCGF3, SAMD13, NACC1, UBC, KLRG2, CXXC5, INTS13, CHFR, URB1, MYCBP2,
SCARF2, BLTP3B, UAP1, DDR1, SPECC1L, PTBP1, TBC1D4, H2AC4, XPO5, POLR3B, THUMPD1, SPTBN2, CRYBG1, SMCO4, FAM53C, TBC1D24, UFM1, SLC35B2, TOX3, CAMKK2, POLR3H, PFKM, OR51E1, EXO5, ARHGAP10,
GDF11, ZBTB22, SRPK1, FAM13C, EPS15L1, LRP12, DOCK9, EIF4EBP2, STK38, INTS6, TTC6, RCC1L, HPS4, LIMK2, NDE1, KRTAP11-1, H2BC26, UQCRC2, CEP70, ITGA5, C21orf58, UAP1L1, GPNMB, ACAD10, PSMC4,
RNF138, MBTPS1, PARP4, ANO7, KDM5D, MCAT, TUBA3D, KCNMA1, MPLKIP, AFF1, DDX3Y, EME2, SUGP2, HECTD4, ADAMTS20, VPS37B, FKBP11, ALPK3, ATP5MC2, APPL2, CCT2, SPATA31H1, NFIB, ANKRD18A, SEPHS2,
OGFOD3, CIRBP, DGKH, CFDP1, BAIAP2, SLC35F5, LATS2, SMAD9, TAPBPL, EPHX1, GSTT1, CYP11A1, RANGAP1, RAB6C, FN1, ELMOD2, DDX5, KLF7, GTPBP1, ZNF677, RCBTB1, E2F7, LITAF, PTK6, GPD2,
USP8, ASMTL, ZC3H7A, TXN2, XPO6, PITPNC1, SLC39A6, BAZ2A, TBC1D1, PCCA, COPS7A, FOXN4, ARHGEF38, TAF7, TAPBP, LONP2, LIG4, DNASE1, TM7SF2, SLC38A1, PLEKHH1, ZNF771, MARF1, CIPC, USP53,
NUP188, CDIP1, SPG7, DUSP16, NFAT5, GLMP, CDCA3, TANC1, BIK, AP2M1, RCAN1, SPATS2, MDK, ENDOD1, USP21, GTPBP6, XAB2, RHNO1, MLF2, OBP2A, CBR1, ODAM, MYO1B, SLC45A3, AKAP11,
IVD, ELOVL7, EVA1B, TSPAN31, UNC5C, ZNF511, SRFBP1, ZNF675, GULP1, DCTN2, NR3C2, MIURF, FAM216A, STX17, GATA2, FAM8A1, PIK3IP1, BICD2, PPM1K, FGD6, MED28, CLN5, URI1, MTFR1, NAXD,
CD163L1, MMP24OS, SLC2A12, PRKAG1, HECTD1, CTRB2, CSNK1E, CES2, TBC1D14, UQCRFS1, BRWD1, NETO1, CADM2, TAF1C, AHCYL1, SEC31A, PRKACB, FLNB, KARS1, ATG2B, MSRB1, EIF4E, PITHD1, FARP1, ADAM18,
TARBP2, RGS2, H2BC4, COASY, ZBTB10, RCBTB2, STX3, TRPM2, FBXW8, TOLLIP, DAAM1, REPIN1, DTWD1, H2AJ, EIF4G2, L3MBTL3, VARS1, ZFP90, USP17L4, INHBB, BANK1, ZNF616, H2AZ2, SBNO2, TBL1XR1,
STAT5A, CSPP1, LRBA, TXNIP, IFT46, GTF2F2, SLC11A2, TNK2, MRPS35, SEC23IP, TMEM184C, XPOT, KIF21A, MTHFSD, ZNF254, CARM1, MYO6, DIAPH3, LPXN, CAB39L, TENM1, RASSF3, LPCAT3, CLU, NUP93,
TUG1, CHMP1B, UBE2G2, DNAL4, PNKP, DIABLO, THRB, ZNF814, AZGP1, DEF6, ADARB1, SGMS2, GUCD1, FBXL3, SNU13, SLC39A7, LSM14A, ZNF880, BSDC1, TRERF1, RTCB, CFAP298, QTRT1, GPRIN2, TCEA1,
TFAM, NXPH4, PRKD1, NDRG3, PDGFB, DNASE2B, PURA, FRY, ABCB6, RSL1D1, TCF7L2, SIDT2, AIDA, TC2N, PALS1, PHAF1, TRMT2A, MBD1, HIP1R, EGFL8, RLIG1, HCN2, UCHL3, TRIM36, COG4,
TJP1, INSIG1, HERC6, SHMT2, ZFY, SNRNP48, DAPK3, H2AC25, DPP4, UTY, ZNF667, YJEFN3, CNOT1, ALDH5A1, CSTA, USP22, ARSD, PCNX1, IPO5, HOXA10, SCAF11, ZFHX3, PLCB4, UBR5, H2BC21,
ARID2, RNF185, MZB1, COG8, CPLANE1, ACOX2, LSM4, H1-2, GPD1L, D2HGDH, SAXO4, RNPS1, SART3, ALOX15, MLEC, VPS52, ZIC5, TTC39A, SLC22A23, FADS2, MAPK11, SF3B3, CDH15, IL15, PRUNE2,
ADGRG6, IGF2R, SKAP2, PGRMC2, SIRT2, ACKR3, ZNF274, TCF7L1, CD2BP2, PVR, SGSH, RXRA, RAB21, ZNF506, NLRP2, AIF1L, CCNB2, NOSIP, CNNM1, ACO2, TTC21B, NCAPD2, BCL11B, ZMIZ1, VPS41,
METTL14, NIPSNAP1, AP1S1, PSTPIP2, TNS2, SECISBP2L, TRNT1, KIFC1, PAG1, TNRC6B, NECTIN4, HOXC10, DDTL, ZNF610, SNAPC3, SEL1L3, TMPO, CCDC85C, RIPK4, GALC, H1-0, S1PR3, LACTB2, ILRUN, RAB40C,
RTL10, BARD1, HSD3B7, CRIP2, YARS2, SEPTIN11, ZBTB45, GATD3, TRPM8, ERGIC1, NCAM2, GCAT, PLK2, CTDSP2, PMPCA, WWP2, EPS8, MRPS7, PROB1, KMT5A, H3-7, FRMPD2, TNFRSF19, DCAF6, SETDB2,
ZNF827, CUL4B, SLC7A8, NUDT3, LPAR6, LDHD, SMARCD2, SKIC2, UBA7, DNAJC30, POLE, BCAP29, AP1AR, EDC4, RAB35, PEX11A, MRPL37, TMEM129, UNC5A, CS, CSNK2B, ESRP1, UQCC4, COQ5, ACOT2,
ATIC, ATF7IP, ZNF738, RGS3, ZNF772, RRM1, PLPP2, PXDN, WSB2, ZNF85, RNF34, AEBP2, PKN2, TOMM40, HNRNPM, DIP2B, ATP2C2, GCN1, UBR3, TMEM263, ARF6, MRPS27, RAB26, SEC24B, USP15,
SLC39A9, H2BC5, VPS4A, ABAT, MRTFB, HDHD5, XRCC6, MYO1E, FIGN, CUL4A, PABIR1, CSNK1A1, RWDD2A, DOP1B, SPAG16, GATC, LDB2, EARS2, SUCLA2, SLC25A30, USP9Y, SUOX, ADCY6, ZFC3H1, FARSA,
CHAMP1, ZDHHC3, CCNG2, SLC38A7, YWHAG, EIF1AY, TCF12, TP53INP1, BMPR2, MCM3, DNAJC1, PARP10, PLPP6, KIFC2, MARVELD1, DENR, TRPV6, NOTCH1, SMPD4, COL4A6, TMPRSS2, ABTB2, ATF6B, SON, ZNF724,
RAB5B, DYRK1A, GLG1, L3MBTL2, H2AC11, MAU2, ZNF441, REEP6, MCU, TTLL12, NOSTRIN, ARHGEF37, CBFA2T2, UBE2I, DST, PEBP1, BHLHA15, BDH1, ANTXR2, DNAJC13, CCDC83, CCDC134, RCL1, MAP1B, GUCY1B1,
CIAO3, REXO2, PTPN13, FKBP15, SS18L1, TMC4, KBTBD6, CLCN3, GGA1, HES6, C8orf82, ABCA12, CT45A1, TAOK3, TNRC6A, COQ4, LENG8, ADAMTS1, TMCO6, H2BC15, DENND1C, TBL1Y, IL17RB, FAM135A, MVK,
CHTF18, CLEC7A, ZNF217, PPP1R12C, SLC44A2, HERC3, APLP2, ALDH6A1, CDK10, BSG, PRP4K, SNN, ANKRD52, DIMT1, HAGHL, EPN1, DCAF16, SLC25A10, ZNF76, BLTP1, BLNK, NIBAN1, MMUT, SYCE3, FAAP100,
GNA11, SLC6A6, TMC1, ZNF10, TLE3, ZNF714, LMBR1, SORBS2, PLEK2, SNX30, ALDH1A3, R3HDM4, MMS19, COLEC12, SESN3, ADD3, GAS2L1, DARS1, ASAH1, PLPP1, HAPSTR1, ZSCAN5A, SLC23A1, RACGAP1, BRD2,
ZDHHC7, MCM5, MAGEF1, CKB, N4BP1, H3C7, THBS1, DBT, RAP2A, NLRP4, ACSS1, MRPS2, FSTL1, SLC30A9, PIK3R1, H4C15, ZNF891, CHDH, PPM1H, DNAH3, SLC38A4, TRMU, RANBP9, SUPT20H, PDLIM5,
ZNF502, BTAF1, GTPBP2, KLHL1, MTCH1, ZNF253, GART, FAHD1, LTN1, CAPN15, GAPDH, RPL7L1, COMT, NUDT16, TNPO2, TIGD7, TBCK, ZNF300, FTO, S100A10, IFITM2, MTRFR, TOX4, LGMN, MCRS1,
C6orf89, SFXN2, ST3GAL1, ARF3, GSPT1, SMCHD1, E4F1, LARP7, PBLD, FAT1, SLC25A16, PARG, MED13L, SFTPA2, WDR72, PLA2G4F, ERVMER34-1, FYRD1, CALD1, DHRS7, COLGALT1, TNRC18, PLA2G12A, ALDH4A1, CA12,
EIF4G1, OSR2, RUNX2, GNMT, ZNF587, PPIF, ZNF587B, ISYNA1, AKAP8, FAM234A, HOMER3, SMAGP, ZNF480, SUN2, HIVEP1, FAM13A, VASN, RAB23, SWAP70, MMAB, SYNJ2BP, UBXN6, PHB2, DDX55, ARHGAP17,
DYRK1B, C19orf25, ELAVL1, MMP16, SLC44A4, YIPF2, ANKRD13A, PRMT6, SPINT2, ZNF883, PCID2, HES4, MPHOSPH6, NT5C2, MRPL39, GRIN3A, GSE1, CLIP1, H2BC12, WASHC4, TLK1, PDXDC1, ADA2, METTL8, ACAD9,
POTEI, ARG2, CYTH1, NFKB1, PTPRM, SPPL2B, PDPR, POLR2C, IDH1, TPD52L1, POLR3E, TADA2B, KLF15, PRDX2, MAEA, AARS2, AKT2, STAT3, NDST1, MUSK
